Organism: Homo sapiens
Source: Enrichr library Gene Perturbations from GEO
Set type: genes differentially expressed after knockdown, knockout, mutation or overexpression of the named gene
Resource: http://www.ncbi.nlm.nih.gov/geo/

Up-regulated or higher (248):
PDGFC, NDUFB11, ANP32B, DYNLT1, NDUFA1, LAPTM4A, COX6B1, NDUFA13, SRP14, COXFA4, PTTG1IP, ARF4, VAMP3, GPX4, YWHAB, POLR2G, CIAO2B, CYSTM1, MALAT1, AK3, YBX3, AP3D1, AIDA, HMMR, PKD1P1,
ASPM, LANCL1, CUTA, IMMP1L, GGCT, MRFAP1, SSR4, C11ORF48, STARD7, CRNDE, PTGES3, HADHB, PRC1, ATP5ME, RNASEK, WASF1, ATP5F1E, ITM2B, SOD1, MORF4L1, RPL35, MT-CO1, DCAF6, KIAA1191, MORF4,
GLRX5, ROMO1, CIAO2A, UBP1, RNPS1, C18orf32, SDR39U1, BLCAP, FTH1P5, YBX1, UBA52, HIGD1A, NDEL1, DENND5A, HACD3, RAC1, UQCRQ, BOLA3, C12orf57, SUN2, NDUFA11, MIEN1, NICOL1, LOC100506676, KRT10,
LSM1, RPLP0, GSTO1, NDUFS5, WASHC3, ARL8B, PUDP, TMEM106C, NPTN, NEDD8, IMPA1, H2AZ1, LSM6, MYL6, PSME1, ATP5PF, NDUFB9, ATP5MG, YWHAQ, ARL6IP1, GET1, BIRC5, NCK2, RPL39, OAZ1,
CENPW, CDK2AP1, TRAC, ITGAE, PARK7, TBC1D14, TMBIM4, ATP6V0E1, CREG1, LOC100506100, B2M, NUSAP1, UFC1, VOPP1, TOP2A, TOP2B, LRP11, IRAK1, SSR2, GSTP1, RESF1, NGRN, CHP1, RASA1, NOP10,
SLIRP, MRPS6, NXN, MRPL33, ADD3, HMGB3, SERF2, DYNLL1, DYNC1I2, RPP21, RPL9, NACA4P, PET100, RASSF5, UBC, RPL36A, TSEN34, NPC2, SCP2, NDUFB4, BLOC1S6, RPL32, KIF20A, KGD4, HOXA7,
RPL30, BEX1, IFITM1, MEA1, TSTD1, AP2S1, RPLP0P6, ATP6V1F, FTH1, DERA, SMIM19, FAU, ATP5PD, RPS20, GABARAPL2, RAN, SEC61G, RCN2, MT-ND2, MRPL51, SH3BGRL, HCLS1, GPR160, ATP5MC1, MIR663AHG,
TMEM230, PKIG, NDUFB2, PRR11, NDUFA8, PSMB1, ARHGAP19, DAD1, RRM2B, ID3, NT5C3B, MT2A, IFITM2, ATP6V0E2, PDHX, ERH, COX8A, FMR1, RPSA, NBDY, TMSB10, CERK, COX6C, LAMTOR1, PTTG1,
MYL6B, SNRNP25, RPS5, RPS26, SNRPD2, PAFAH1B3, PPP2CB, COX5B, SARAF, TMEM14C, OCIAD2, MICOS10, ZNF367, MT-ND3, TUBA1A, POLB, SNX3, RPL8, STRADB, WDR83OS, SUMO1, LOC100506844, HDAC1, TXNL4A, OST4,
EI24, KIF5B, SELENOW, ATP5MK, UQCRH, ATXN1L, TRMT112, TMA7, UBE2C, PBK, WEE1, MTCH1, PSME2, DDX6, COX6A1, LAMTOR5, ORC6, TRMT6, POLR2J, VPS4B, SEM1, ATP6V0B, COX7C

Down-regulated or lower (352):
RFC5 PXYLP1 AEBP1 NSA2 SLA CS LMNB1 SUPT16H PSMC4 COA4 EEF1B2 TMED8 C14orf119 RPL36 ATP1B3 CSDE1 CCT3 YWHAG SH2D1A PVRIG NDUFC2 PDLIM1 ELMO1 ITM2A EIF3E
HAUS1 PPIL1 SLC25A5 MLEC NAT10 DUT PRPF19 IFI16 TMEM123 LUZP6 GPN1 RPL7L1 TMEM97 MRPL32 CCNC NETO2 CD1A VAMP7 GLUL RPL24 ANP32A RBBP4 ATP5F1B H3P6 DDX24
MYC GAR1 CBX3 CCNA2 CHI3L2 UBE2E2 PTMAP5 RRP1B SOX4 NAP1L1 CD1C CCNB1 CDC27 CAPRIN1 SPCS1 HSPA8 VDAC1 ARPC3 RPS25 SNHG15 MRPL18 CNBP BAZ1A HMGN2 STK26
CHST11 NPM3 LMAN1 COPS5 SUB1 SMC2 UQCRFS1 DDX39A GLRX MPHOSPH10 SNHG29 LRRC47 NOP53 ANXA1 PSAT1 HLTF PLAC8 CCNB1IP1 PCLAF CHCHD3 PAICS PGK1 ABHD17B TDP2 TRMT5
DBF4 FDFT1 DDIT4 PPT1 LIG4 EPDR1 YEATS4 WDR12 BTF3 ADA ADAR LDHB CACYBP HMGCS1 PALM2AKAP2 DNTT RWDD4 SNHG32 MID1IP1 CD1E DSTN EIF3M RAD23A TENT5C SSRP1
DDX21 UXT CALR RPL29 ABCB10 NOP56 IARS1 TSPAN7 COX7A2 MAD2L1 LOC100289079 NARS1 PHF5A GMNN FEN1 CFAP20 POTEKP HNRNPA3 KARS1 BOLA2 TMEM258 NUDT5 FDPS BCAT1 HMGN4
C1orf174 GLUD1 COTL1 CHCHD10 DLD BCL11B ALDOA TTC19 PRR13 HSP90AB1 ARMC10 SH3BGRL3 UBE2T PSMA5 NPM1 PRPS2 SLC25A15 ACAT2 MIR1244-3 USP1 IRF2BP2 RASGRP1 AMD1 SF3B4 NCR3LG1
IQGAP2 PCBP1 P2RY8 AUP1 CALM2 CDKN1B LAPTM5 PTMA UBE2N NUP50 CDCA7 TOX UBE2NL SEPTIN6 ARHGDIB SLBP CTSG PWP1 IGFBP2 ATF4 NIPSNAP2 MYB SUMO3 HMGCR PFDN4
TMX1 LAMP3 SEH1L RBBP7 SQLE PTPRCAP PUS7 XRCC5 PDIA4 FARSA SLC25A6 PTP4A2 CCT6A MAK16 ETS1 IFRD2 EDEM1 EIF3D SNRPG FKBP1A NOP58 CD3D TMSB4X WDR82 ARHGEF6
FBL CSNK2B PFN1 SNHG16 RPL18AP3 EEF2 PHB2 LEF1 EFEMP1 GPI MOB1B TOP1 DENND6A FABP5 PRKCH CMPK2 INSIG1 CD3G UCHL3 RABGGTB RHOG BEX3 ARHGEF3 USP14 RPL3
CCDC86 UQCRC2 LRR1 MRPL17 ACOT13 ODC1 NIPA2 SELENOF BRI3BP GMFB AKR1B1 MRPL36 GIMAP7 PFAS ALYREF SLC25A32 RRM2 GNL3 NOLC1 RPL4 SNHG8 ALDH1A2 SNHG19 EMG1 FXYD2
TXNDC5 SRP72 LTA4H SASH3 ZFP36L2 TM7SF3 MRPS27 FAT1 EIF4G2 EIF3CL RFK ITGA4 GIMAP2 CD2 GARS1 SATB1 EIF2A NAE1 XPOT CORO1A PRPF38A EXOSC9 SMIM15 MRPL27 SIX6
SHQ1 RAB5IF PPAN SERBP1 IMPDH2 PA2G4 MARCKSL1 IGLL1 FAM217B JPT1 RPS29 MSMO1 VPS29 RPL10A RCC2 C15orf61 POLR1D CTPS1 FTSJ3 B4GALT6 IDI1 KTN1 NEK7 CD1B POLR1H
FGD5-AS1 HENMT1 CBX4 ZNF22 PPA1 TNFAIP8 YIF1A TOMM5 SELL ADA2 SLC39A10 SH3KBP1 MYO7B MAGOH TAF1D MRPL47 AP3S1 TRAPPC5 ARCN1 IGLL3P ENO1 PGAM1 RPL22L1 PNRC2 RPF2
HNRNPA1L2 RPL39L

Gene list: TYK2 KD human GSE44652 sample 185
Study: GSE44652
